# NAP1L4

Organism: Homo sapiens
Source: Harmonizome dataset LINCS L1000 CMAP CRISPR Knockout Consensus Signatures
Set type: gene perturbation
Association: gene-gene associations by differential expression of gene A following perturbation of gene B
Measurement: gene expression by L1000 assay

nucleosome assembly protein 1-like 4. This gene encodes a member of the nucleosome assembly protein (NAP) family which can interact with both core and linker histones. It can shuttle between the cytoplasm and nucleus, suggesting a role as a histone chaperone. This gene is one of several located near the imprinted gene domain of 11p15.5, an important tumor-suppressor gene region. Alterations in this region have been associated with the Beckwith-Wiedemann syndrome, Wilms tumor, rhabdomyosarcoma, adrenocortical carcinoma, and lung, ovarian, and breast cancer. [provided by RefSeq, Jul 2008] (NCBI Entrez Gene Database, 4676)

Increased expression (250):
SSBP2, TGFBI, CP, SDC2, CHI3L1, PMP22, ANPEP, CXCL14, BMP4, AKAP8, HS2ST1, APOB, RTN2, NPTX2, ASS1, PXMP2, SST, CD40, G0S2, FST, IGFBP1, ZFP36L1, ALB, TMSB15A, NID1,
ADGRG2, PRKAR2B, C4BPA, KAZN, SYBU, SKIC2, MAOA, AHR, SLC38A1, CRIP2, PPP1R3C, STAT3, TMEM45A, ALOX5, H1-2, HSPA1A, ID1, LCP1, CHAC1, FRZB, CLEC2B, NMU, INPP5A, GAL, PLK1,
CYP1B1, STAB1, C2, H2BC12, CRABP2, DEGS1, ORM1, AKR1C1, MMP2, COMT, APOC3, MACROH2A1, HSD17B2, TM4SF1, LDHA, POLR2D, FADS3, PTGS2, SPON2, NNAT, CRLF1, SIKE1, TUBA4A, APOA1, OBSL1,
EHD2, CLEC3B, CPE, CDKN2C, C4BPB, MGLL, GARS1, AKR1C2, SERPINE2, EFNA5, PRDX2, APOH, USP7, DCLK1, IGFBP2, STAG2, ATP2B1, SERPING1, EHHADH, LEF1, DOCK4, FCGR2B, LIMCH1, NVL, REEP1,
TCTA, ASGR2, PDE4A, NNMT, SERPIND1, RAD21, TSPAN9, ELN, YBX3, AMBP, SLC43A3, RGL1, SCAND1, SGCE, SELENBP1, BCAT2, GSTT1, SDHA, ATP5ME, SDHAP1, HOXC10, AHSG, IL1R1, PPP1R1A, SERPINA7,
SULT1A2, EPHX1, SELENOP, CDC20, NIT1, CD209, ID3, GABRE, ATP5MG, VAMP1, FGG, WTAP, ARG2, RHOBTB3, RAI2, MCUB, NREP, PGRMC2, EMP3, SIX2, PRODH, LMO2, PPL, OSR2, CHST2,
TNFRSF25, STEAP3, H2AZ2, CRP, TMT1A, ITPRID2, FZD2, ARHGDIB, ITIH3, PDLIM4, DLX2, ATP1A1, SMARCB1, MAOB, P3H2, INSM1, SC5D, PPP1R16B, PLXND1, HAMP, LOC283683, AEBP1, HOXD1, CLCN4, HMGN5,
TFPI, SULT1A1, TENT4A, SPRY1, MB, PDZD2, SGMS1, ASGR1, CNR1, LYPD1, TNFRSF21, CCDC69, ZNF83, NPM3, ITPR3, BAD, EXT1, ZNF395, AKR7A3, LOXL2, FBXL14, NDP, ABHD3, CHST15, EHD4,
F3, ST6GAL1, VTCN1, IDH2, METTL22, WSB1, THOC6, CTNNBIP1, FEZ1, CHN2, KCTD12, LRRC40, GNG5, HABP2, HYAL1, RAB7A, KCND3, EML3, ANXA5, SLC2A6, BHMT2, APOA2, PPP1R14B, S100A2, ARNT2,
ACSS3, CFB, ARHGAP29, BCKDK, PDLIM7, ZNF232, GNMT, HP, NINJ1, PCP4, ZEB1, IRAK3, RAPSN, KANSL2, MT1E, DGCR8, TES, GREM1, LPCAT3, RNASE1, PPP1CA, SCRG1, NELL2, DEFA5, CBX6

Decreased expression (249):
TFF1, SRC, WDR7, RARRES1, AREG, TCN1, ALCAM, CCL5, CDH1, SFRP4, ATP6V1D, FIS1, CST7, RCAN1, BCL2A1, WASHC4, GREB1, MMP12, NEDD9, ADD3, NKG7, PIP5K1B, TNFAIP3, CTSS, RRS1,
PAK1, PTGER4, MARCKS, LXN, UPK1B, SPRR3, NME4, APOBEC3B, NEBL, BHLHE41, MYOF, MAP7, TFF3, TRIM16, TARP, ALDH1A1, RAB11FIP1, GZMK, IFI27, GALNT12, FXYD3, ALOX5AP, APOLD1, SPARCL1, SQSTM1,
TRIM22, LBH, SLC27A2, CXCL11, SLC15A2, B4GALT4, KIFAP3, CSGALNACT1, SLC16A1, GZMA, GPD1L, SFRP1, SELL, CLIC3, CEACAM1, PTP4A1, NPC2, TADA2A, PRPF4, RNF144A, COL5A2, ALG8, ADAT1, HOPX, ANXA3,
LTF, RGS10, SLC39A6, EIF5A, CXCL13, RRAGA, CLNS1A, OPTN, LGALS3BP, PRTN3, QDPR, VWA8, GJA1, VCL, COG5, ISG20, ME2, PLCB4, JAK2, SPARC, MICAL2, PALLD, SPRED2, CAPN3, RHOT1,
KRT13, ALDH3A1, SH3YL1, TARBP1, PAN2, PLPBP, SORD, ATP8B4, RNASE6, MRPS33, FYB1, CSTB, PCYOX1L, ERLIN2, IRF1, ZNF185, RHCG, S100A7, UGCG, CAPG, CX3CL1, BEX1, RBM47, NLRP2, CA8,
ASCL1, NCALD, MAL, ESRP1, IL18, NHERF1, ADAM28, CDH3, CXCL10, NMD3, DHTKD1, CXCL12, CETN2, ZDHHC11, TBX3, MSRB2, AP2B1, OAS1, TMOD3, ZFP36L2, MPO, GPX1, BIRC3, SAMHD1, JPT2,
EIF2S3, PMP2, SLC38A10, OAS2, UCHL1, COQ8A, LPXN, EXTL2, STEAP1, ACTA2, HCP5, TTC39A, PEBP1, SELE, DRC9, ACSF2, CD96, TENT5C, UBA6, SVIL, CLCN3, CELSR2, GUCY2C, P2RY14, ANO1,
SERPINB6, MDFIC, PADI2, UNC13B, HSPB8, ITK, AFF1, DKK1, TJP2, RHOB, PRKCQ, PLAU, GALC, SLC2A5, SERPINB2, IL2RG, MYO1D, GATD3, NEK9, BANK1, TRH, PHLPP1, SPRR1B, DOCK10, GSAP,
FOXE1, PDE4B, PODXL, FOSL2, GATAD1, MMP8, HSPH1, EIF1AY, IRF6, HAS2, ANXA1, MNDA, HPGD, STATH, PRAME, NIPSNAP1, GPX2, PLP1, KRCC1, MXRA7, SSR3, TGIF1, CYBB, GZMB, EHD3,
IMPDH2, NPR3, RFK, SLA, GM2A, ARHGAP15, DIAPH2, PAAF1, ABCG2, FBN1, ADPRM, HSBP1, FLT3, RMND1, POU4F1, SYT1, RPS6KC1, KDSR, CD2, SRPX2, ACE2, SHTN1, RNF167, GULP1

Link: https://ncbi.nlm.nih.gov/gene/4676
